# AD-09-MD49_1uM

Organism: Homo sapiens
Source: Harmonizome dataset NIBR DRUG-seq U2OS MoA Box Gene Expression Profiles
Set type: drug perturbation
Association: gene-drug perturbation associations by differential expression of gene following drug perturbation
Measurement: gene expression by RNA-seq

Dose=1uM, 2-Chloro-4-[(3s,3as,4s)-4-Hydroxy-3-Methoxy-3a,4,5,6-Tetrahydro-3h-Pyrrolo[1,2-B]pyrazol-2-Yl]-3-Methylbenzonitrile, Androgen receptor modulator targeting AR (Novartis, 71239417)

Increased expression (16):
SLC12A7, CRYAB, RPL10A, FKBP1A, KRT17, RPS18, SMIM29, CYS1, MDK, VKORC1, LCMT1, C12orf57, CXCL14, MAGED2, PEF1, PDIA4

Decreased expression (200):
SCARB1, SYTL3, MIGA2, PTRH2, COTL1, TNFAIP1, NDUFAF8, EBNA1BP2, TOMM5, MT2A, GRSF1, YBX3, TIMM17A, MCRIP2, ALG8, PDCD5, PCGF5, FRMD6, GOLM1, DVL1, AEN, PPIF, FTSJ1, LTAP1, AJUBA,
SNAPC1, INTS7, WDR59, MEN1, ATF4, MRPL49, C11orf24, SLC25A44, MRPL10, RALA, SNX24, RPS19BP1, LSM10, MSANTD3, LTO1, TMED3, DDX54, PHLDA2, ZNF239, MPLKIP, DST, SPPL3, TFDP1, KLF10, PCNX4,
TARDBP, PEA15, B4GALT1, BRI3BP, LETM2, PSMD8, WDR3, STYX, MYEOV, LPCAT1, PLA2G15, YPEL5, TFIP11, RDH11, FITM2, PFN2, LLPH, MID1IP1, EXOSC4, MFSD2B, PIGH, MRFAP1, TGM2, PTDSS2, NOL7,
DDX55, VRK3, EIF3I, HMGA1, CCDC85C, SUN3, CCDC85B, KCNN4, APMAP, PPID, FAM32A, ASRGL1, DPH2, TRIB3, ERLIN2, ABCD3, MRPS33, SNU13, CSAG3, CTPS1, RRAS2, SSR3, AUP1, LYRM2, NUP188,
ARID5A, NMT1, JPT1, MLH3, LRRC37B, PNPLA4, AFMID, CENPL, MSL3, DUSP12, DDX11, LAMA1, B4GALT3, PGF, CCDC50, NME1-NME2, RPL4, ETV4, PRPF38A, SH2B3, TSLIG3C, TCTN3, SRSF2, AK3, NPM3,
MRPS18B, NECAP2, UBE2V1, GDPD5, VTI1A, SH3RF2, BEX2, UXT, MAGT1, FKBPL, TMEM186, ILDR2, RNASEH1, APP, MORN2, KLF6, CWC25, PLEKHO1, RAN, DNAJB6, ARL16, PPP2R5A, PPY, CAV1, TMED9,
TXNL4A, URM1, ENOPH1, IL18, ANP32E, ANKS3, POLR3H, STX1A, RFXANK, RFLNB, SLC27A4, TXNRD2, PODXL, MOGAT2, PHTF2, RFWD3, SZRD1, SLC7A5, EFEMP2, ALG1, MRRF, RYK, PLAA, ZNF74, CTNNAL1,
PTPRF, PSME4, PIGW, PPAN-P2RY11, ELOA, CNRIP1, ZCCHC2, SMUG1, IER5, NACC2, OSGEP, HNRNPF, TEAD4, INO80, TAF9, CRIM1, MRPL12, RANGRF, BEGAIN, RNMT, ZNF345, WDR62, ATL2, MRPL20, CCNA2

Link: https://pubchem.ncbi.nlm.nih.gov/compound/71239417
